# BRD-K49328571_dasatinib_A375_24_h_0.04_um

Organism: Homo sapiens
Source: Harmonizome dataset LINCS L1000 CMAP Signatures of Differentially Expressed Genes for Small Molecules
Set type: small molecule perturbation
Association: gene-small molecule associations by differential expression of gene following small molecule perturbation
Measurement: gene expression by L1000 assay

Increased expression (286):
TNC, AIM2, ZCCHC24, CEBPB, LGALS3BP, MANSC1, TESC, RHOBTB3, NPAS2, TMEM230, SKIC8, CAPN3, DAAM2, SH3BGRL, CAPG, MYH10, HOXA5, ATP10B, ACTB, TIMP3, KCNN4, MOCOS, ABCC4, ABCC3, SSBP2,
ARFGEF1, GCC2, DENND2D, CDKN1C, CXCL13, ST3GAL5, BACE2, NDN, UCP2, DDX17, LGR4, TBL1X, LIMCH1, SELENOP, TAF10, TXNIP, IGFBP3, DUSP4, CEMIP2, SERPINA3, PRKD1, GPR137B, GAGE3, PLPP3, WDR45,
RBCK1, HEPH, BCL2A1, LITAF, ORAI3, TM4SF1, SLC2A10, RETREG1, DAB2, EIF2S3, RSRP1, CD24, POLD4, DMBT1, DHCR24, XIST, PENK, KIF5C, MOXD1, WFDC2, TFAP2B, SOBP, ATP6V1H, ALDOA, IFITM1,
ETV1, CD55, ROBO1, APOD, EPB41L3, IGFBP5, ARID5B, TENT5A, SCD, SOD2, CSRP1, MTUS1, SREBF1, KRT18, REG1A, SP110, PLCB4, TOX3, TST, TRIM2, CTSL, AQP3, ACP6, SPP1, TRAF5,
AKAP13, SLC67A1, IKZF1, MAGED1, CDIPT, MVP, TP53, DUSP6, PRKAR2B, OAS1, TPBG, ISOC1, PLIN2, TCN1, PHLDA1, HSPB8, MINDY1, HTRA1, CYBA, GPX2, MMP12, DHRS3, USP22, LXN, LTA4H,
MYO6, MX2, TF, PTCH1, ADCY9, ITM2A, BAMBI, SULT1A1, SVIL, GSN, CFI, PPP1R3C, EGR3, GLRX, DDR2, PGGHG, BST2, CDH17, HERC6, CPD, CAMK2N1, HLA-DMA, PRAF2, ACOX2, GPRC5A,
PLAAT4, CYB5R2, CXCL11, WFDC1, PON2, RNF128, ASMTL, GOLGA8A, CTSG, LTBP3, BTG2, CXCL14, PTK2, MOAP1, PCOLCE, ACSL5, MUC1, ARMCX2, CA12, PERP, HNMT, ETS2, RCN1, EPHA3, PRR15L,
FBP1, MXI1, MAN1C1, HP, CEACAM6, FOXO1, NDRG1, CTSA, OXA1L, ERBB3, GBP2, ETFB, NQO1, CLCN3, BTBD3, EFNA1, WIPI1, TUBA1A, MED13L, PHYH, COLEC12, SCCPDH, MET, SORL1, BBLN,
KCNS3, RBM47, CHI3L1, CLCA1, SELENBP1, CEACAM5, FXYD3, TCIM, NR4A2, RPS6KA2, FZD7, SULT1A2, MARCKSL1, CTSB, PAM, C1S, SLC26A2, CRELD2, IGL, SIRT3, PIK3C2B, TSPAN13, PAPSS2, SMARCA1, SRP14,
SEMA5A, S100A4, XK, 1060P11.3, CYFIP2, NUPR1, DNAJC12, LRIG1, CLU, PRAME, TM7SF2, COQ8A, SERPINB1, IL6ST, FCMR, ME2, CPM, PLEKHB1, TPD52L1, MAPK13, DYNLT3, PCDH9, VWA5A, ID4, CDH11,
GDF15, COL6A3, FUCA1, CP, SCPEP1, GRAMD2B, WLS, CEMIP, SOX9, ERBB2, ARL6IP5, WNT5A, GATA6, ASPH, TMT1A, RNASET2, C1R, MSRB2, TPP1, GOLGA8B, IGKV1-5, LGALS4, ATP9A, QPCT, NRN1,
PBXIP1, ITPRID2, RNASE3, C14orf132, GSPT2, OBSL1, DECR1, C1RL, C4BPA, ADD3, SLC12A2

Decreased expression (223):
BPHL, ECT2, CLPX, RGS2, IGHM, KIF14, BCL2L1, MYBL2, TACSTD2, S100A8, DDX3Y, EXOSC8, BRCA1, OIP5, MAPK6, FOSL1, PRMT1, ARG2, WT1, USP1, ASNS, KRAS, TOP2A, BTG3, HMGB2,
PDHX, DEK, SERPINA1, TFPI2, TMPO, MICAL2, TAF15, PAWR, ASRGL1, CCNF, PCP4, KLHL7, NR2F2, RRM2, CDK1, TRIP13, GATM, TPM1, CKS1B, ABCB1, GINS2, NDC80, DHRS2, ANPEP, ATAD2,
KRT5, PBK, SPC25, CDC42EP3, NR1H2, MICB, CDC6, AKR1C2, DNAJB1, GAS6, KIF11, IGFBP7, RAD51AP1, ZWINT, EFHD2, CCL5, FGL2, ARHGDIB, ITGB7, CLPTM1, ZNF22, PEA15, AURKB, CYBB, BCAT1,
BMAL2, NMU, TUBB6, KRT7, SLC2A4RG, NUSAP1, KIF20A, NEK2, TMEM38B, DKK1, PLAU, KIF18B, GGH, LAPTM5, POLE2, SPINK1, LMNB2, COL6A2, FCER1A, YKT6, EGFR, STAT1, PRC1, DST, SCGB1D2,
CXCL12, RAD23B, LMO4, SQOR, CX3CR1, ARL4A, UBE2S, UPP1, FOXM1, TMSB15A, LTF, CCNE2, YTHDF1, EFEMP1, C6orf62, KLK5, DTL, KRT17, PEG10, AKR1C1, C1orf115, KDM5D, PECAM1, HSPA13, CLEC2B,
UBE2C, S100A7, IGLJ3, FLRT2, MCM5, EREG, PLK1, LHX2, CDCA3, CALB1, DNMT3B, RACGAP1, SNCAIP, STRA13, COPS7A, ZMYM2, IGKC, SLIT2, CCNB1, GTSE1, PCK1, FRZB, ANP32A, SMURF2, HOXC6,
DLGAP5, MELK, PPP2CB, GZMB, H2AZ1, THBS1, APOBEC3B, TPX2, NFIB, EZH2, TYMS, VCAM1, HOXC10, YWHAE, H2BC8, PEG3, DSP, BIRC5, FABP4, DLK1, PAFAH1B3, GOLT1B, MRPS2, CDC42, SKP2,
ALDOB, BUB1B, CEP55, ODC1, MFAP5, MKI67, CDC20, MAD2L1, GABRP, S100A2, HBB, CCNA2, MSMB, GJA1, PLBD1, PLK2, CLTB, ZNF274, KPNA2, FHL1, PLAC8, MSH6, DSE, RBP1, CAVIN1,
CHAC1, KCTD12, CCN1, DCK, SERPINB2, CENPU, CTBP2, MYBL1, PIMREG, RFC3, CD36, QKI, TFF3, EIF1AY, TUBB2A, IGKV4-1, CDKN3, COL6A1, STMN1, NUAK1, CENPA, SCGB2A2, PLCL2
